CPC020 PC3 6H-BRD-K04733502-10.0
Homo sapiens, Enrichr library LINCS L1000 Chem Pert

Set type: genes differentially expressed after treatment with a drug or compound
Resource: https://clue.io/

Up-regulated or higher (42):
ABL1, ADH5, APOE, ARHGAP28, ARL6IP1, BATF, C5, CA12, CACYBP, CBFA2T2, CCL25, CDH3, CHRDL1, CIZ1, CLCNKB, CLPX, CLTA, CR2, CTAG2, CYP3A43, DKK3, DLGAP1, DLGAP4, DNAJC4, DSG2,
ELAVL1, EP400, FAIM, GNB5, GRWD1, JUN, KIRREL1, NAXD, NOP14-AS1, NOTCH1, PSMB10, PSMF1, PTK2B, SLC27A3, SLC35F2, TIMELESS, ZNF821

Down-regulated or lower (25):
- ACTL7A (actin like 7A)
- API5 (apoptosis inhibitor 5)
- AVEN (apoptosis and caspase activation inhibitor)
- CLOCK (clock circadian regulator)
- COCH (cochlin)
- CXCL2 (C-X-C motif chemokine ligand 2)
- DKFZP434A062 (uncharacterized LOC26102)
- HAX1 (HCLS1 associated protein X-1)
- HBB (hemoglobin subunit beta)
- IL13RA1 (interleukin 13 receptor subunit alpha 1)
- ITGB5 (integrin subunit beta 5)
- KDM4A (lysine demethylase 4A)
- LOC100505650
- MFNG (MFNG O-fucosylpeptide 3-beta-N-acetylglucosaminyltransferase)
- NPM1 (nucleophosmin 1)
- NPM3 (nucleophosmin/nucleoplasmin 3)
- NPR2 (natriuretic peptide receptor 2)
- NTRK2 (neurotrophic receptor tyrosine kinase 2)
- POU3F2 (POU class 3 homeobox 2)
- POU4F2 (POU class 4 homeobox 2)
- PRR14 (proline rich 14)
- TAPBPL (TAP binding protein like)
- ZSCAN12 (zinc finger and SCAN domain containing 12)
- ZYX (zyxin)
- ZZEF1 (zinc finger ZZ-type and EF-hand domain containing 1)
